Organism: Homo sapiens
Source: Enrichr library Proteomics Drug Atlas 2023
Set type: proteins whose abundance changes after treatment with a compound
Resource: https://www.nature.com/articles/s41587-022-01539-0

Up-regulated or higher (144):
- ABHD17C (abhydrolase domain containing 17C, depalmitoylase)
- ABRAXAS1 (abraxas 1, BRCA1 A complex subunit)
- ACD (ACD shelterin complex subunit and telomerase recruitment factor)
- ADAM22 (ADAM metallopeptidase domain 22)
- ADM (adrenomedullin)
- AKAP6 (A-kinase anchoring protein 6)
- ALMS1 (ALMS1 centrosome and basal body associated protein)
- ANKRD12 (ankyrin repeat domain 12)
- ANKRD54 (ankyrin repeat domain 54)
- APBB1 (amyloid beta precursor protein binding family B member 1)
- ARHGAP23 (Rho GTPase activating protein 23)
- ARHGEF39 (Rho guanine nucleotide exchange factor 39)
- B2M (beta-2-microglobulin)
- B9D1 (B9 domain containing 1)
- BPTF (bromodomain PHD finger transcription factor)
- BSN (bassoon presynaptic cytomatrix protein)
- CA8 (carbonic anhydrase 8 (inactive))
- CAMK1 (calcium/calmodulin dependent protein kinase I)
- CASKIN1 (CASK interacting protein 1)
- CASZ1 (castor zinc finger 1)
- CBX6 (chromobox 6)
- CCDC28A (coiled-coil domain containing 28A)
- CCDC34 (coiled-coil domain containing 34)
- CDK2AP1 (cyclin dependent kinase 2 associated protein 1)
- CELSR1 (cadherin EGF LAG seven-pass G-type receptor 1)
- CEP104 (centrosomal protein 104)
- CFD (complement factor D)
- CIAO3 (cytosolic iron-sulfur assembly component 3)
- CILP2 (cartilage intermediate layer protein 2)
- COQ10B (coenzyme Q10B)
- CPEB2 (cytoplasmic polyadenylation element binding protein 2)
- CSGALNACT2 (chondroitin sulfate N-acetylgalactosaminyltransferase 2)
- CWF19L2 (CWF19 like cell cycle control factor 2)
- CYTH3 (cytohesin 3)
- DENND3 (DENN domain containing 3)
- DIPK1B (divergent protein kinase domain 1B)
- DMD (dystrophin)
- DNAAF2 (dynein axonemal assembly factor 2)
- DONSON (DNA replication fork stabilization factor DONSON)
- EIF5A2 (eukaryotic translation initiation factor 5A2)
- ELK3 (ETS transcription factor ELK3)
- ENO1 (enolase 1)
- ENPP5 (ectonucleotide pyrophosphatase/phosphodiesterase family member 5)
- FAM107B (family with sequence similarity 107 member B)
- FAM20C (FAM20C golgi associated secretory pathway kinase)
- FAM86B2 (family with sequence similarity 86 member B2)
- FBXO44 (F-box protein 44)
- FGB (fibrinogen beta chain)
- FGFR1OP2 (FGFR1 oncogene partner 2)
- FUBP1 (far upstream element binding protein 1)
- GFOD1 (Gfo/Idh/MocA-like oxidoreductase domain containing 1)
- GID8 (GID complex subunit 8 homolog)
- GREB1 (growth regulating estrogen receptor binding 1)
- GRHL1 (grainyhead like transcription factor 1)
- HAPLN3 (hyaluronan and proteoglycan link protein 3)
- HLA-E (major histocompatibility complex, class I, E)
- HTD2 (hydroxyacyl-thioester dehydratase type 2)
- IRX4 (iroquois homeobox 4)
- ISCA2 (iron-sulfur cluster assembly 2)
- JADE1 (jade family PHD finger 1)
- JAK3 (Janus kinase 3)
- KAZN (kazrin, periplakin interacting protein)
- KCTD14 (potassium channel tetramerization domain containing 14)
- LAMA5 (laminin subunit alpha 5)
- LRFN4 (leucine rich repeat and fibronectin type III domain containing 4)
- LRP10 (LDL receptor related protein 10)
- MAP3K20 (mitogen-activated protein kinase kinase kinase 20)
- MINDY4 (MINDY lysine 48 deubiquitinase 4)
- MOCS1 (molybdenum cofactor synthesis 1)
- MROH6 (maestro heat like repeat family member 6)
- MT2A (metallothionein 2A)
- NDUFAB1 (NADH:ubiquinone oxidoreductase subunit AB1)
- NECTIN2 (nectin cell adhesion molecule 2)
- NEU1 (neuraminidase 1)
- NF1 (neurofibromin 1)
- NPHP4 (nephrocystin 4)
- PABPC1 (poly(A) binding protein cytoplasmic 1)
- PAXIP1 (PAX interacting protein 1)
- PEX7 (peroxisomal biogenesis factor 7)
- PHF13 (PHD finger protein 13)
- PLXND1 (plexin D1)
- PNKD (PNKD metallo-beta-lactamase domain containing)
- PNPO (pyridoxamine 5'-phosphate oxidase)
- POLR2K (RNA polymerase II, I and III subunit K)
- PTP4A2 (protein tyrosine phosphatase 4A2)
- PXDN (peroxidasin)
- PXK (PX domain containing serine/threonine kinase like)
- PYGM (glycogen phosphorylase, muscle associated)
- R3HDM2 (R3H domain containing 2)
- RAB6B (RAB6B, member RAS oncogene family)
- RARA (retinoic acid receptor alpha)
- RASSF7 (Ras association domain family member 7)
- REV3L (REV3 like, DNA directed polymerase zeta catalytic subunit)
- RFNG (RFNG O-fucosylpeptide 3-beta-N-acetylglucosaminyltransferase)
- RGS19 (regulator of G protein signaling 19)
- RNF141 (ring finger protein 141)
- RNF17 (ring finger protein 17)
- RNF220 (ring finger protein 220)
- RPP14 (ribonuclease P/MRP subunit p14)
- RPP21 (ribonuclease P subunit p21)
- RTL6 (retrotransposon Gag like 6)
- RWDD3 (RWD domain containing 3)
- RXRG (retinoid X receptor gamma)
- SERBP1 (SERPINE1 mRNA binding protein 1)
- SETD5 (SET domain containing 5)
- SGO1 (shugoshin 1)
- SLC27A3 (solute carrier family 27 member 3)
- SLC3A2 (solute carrier family 3 member 2)
- SLC61A1 (solute carrier family 61 member 1)
- SNAPC2 (small nuclear RNA activating complex polypeptide 2)
- SNRNP35 (small nuclear ribonucleoprotein U11/U12 subunit 35)
- SPRYD3 (SPRY domain containing 3)
- SRRD (SRR1 domain containing)
- SRXN1 (sulfiredoxin 1)
- STK36 (serine/threonine kinase 36)
- SUMO2 (small ubiquitin like modifier 2)
- SYNE4 (spectrin repeat containing nuclear envelope family member 4)
- TBC1D12 (TBC1 domain family member 12)
- TBC1D31 (TBC1 domain family member 31)
- TFAP2A (transcription factor AP-2 alpha)
- THEMIS2 (thymocyte selection associated family member 2)
- TIGD5 (tigger transposable element derived 5)
- TMC4 (transmembrane channel like 4)
- TMEM184A (transmembrane protein 184A)
- TMEM219 (transmembrane protein 219)
- TMEM222 (transmembrane protein 222)
- TMEM38B (transmembrane protein 38B)
- TMEM41A (transmembrane protein 41A)
- TOR2A (torsin family 2 member A)
- TRPM7 (transient receptor potential cation channel subfamily M member 7)
- TTC39A (tetratricopeptide repeat domain 39A)
- TUB (TUB bipartite transcription factor)
- UCHL5 (ubiquitin C-terminal hydrolase L5)
- USF1 (upstream transcription factor 1)
- USP18 (ubiquitin specific peptidase 18)
- VPS54 (VPS54 subunit of GARP complex)
- WSB1 (WD repeat and SOCS box containing 1)
- ZBED2 (zinc finger BED-type containing 2)
- ZFP1 (ZFP1 zinc finger protein)
- ZGRF1 (zinc finger GRF-type containing 1)
- ZNF200 (zinc finger protein 200)
- ZNF584 (zinc finger protein 584)
- ZNF608 (zinc finger protein 608)
- ZNF776 (zinc finger protein 776)

Down-regulated or lower (146):
- ABCB4 (ATP binding cassette subfamily B member 4)
- ABCC9 (ATP binding cassette subfamily C member 9)
- ABCF1 (ATP binding cassette subfamily F member 1)
- ADGRE2 (adhesion G protein-coupled receptor E2)
- ADIRF (adipogenesis regulatory factor)
- AMPD1 (adenosine monophosphate deaminase 1)
- AP4M1 (adaptor related protein complex 4 subunit mu 1)
- APOB (apolipoprotein B)
- APOBEC3D (apolipoprotein B mRNA editing enzyme catalytic subunit 3D)
- ARHGEF4 (Rho guanine nucleotide exchange factor 4)
- ASB7 (ankyrin repeat and SOCS box containing 7)
- B4GALNT1 (beta-1,4-N-acetyl-galactosaminyltransferase 1)
- B4GALT3 (beta-1,4-galactosyltransferase 3)
- BACH2 (BACH transcriptional regulator 2)
- BAG4 (BAG cochaperone 4)
- BBS10 (Bardet-Biedl syndrome 10)
- BBS9 (Bardet-Biedl syndrome 9)
- BCL7B (BAF chromatin remodeling complex subunit BCL7B)
- BMPR2 (bone morphogenetic protein receptor type 2)
- BRF2 (BRF2 general transcription factor IIIB subunit)
- CALB2 (calbindin 2)
- CDC42EP2 (CDC42 effector protein 2)
- CDC42EP3 (CDC42 effector protein 3)
- CEP120 (centrosomal protein 120)
- CLCN3 (Cl-/H+ antiporter 3)
- CNTRL (centriolin)
- COL6A2 (collagen type VI alpha 2 chain)
- COMMD9 (COMM domain containing 9)
- CPN1 (carboxypeptidase N subunit 1)
- DENND4B (DENN domain containing 4B)
- DERPC (DERPC proline and glycine rich nuclear protein)
- DMTF1 (cyclin D binding myb like transcription factor 1)
- DMWD (DM1 locus, WD repeat containing)
- EEF1A1 (eukaryotic translation elongation factor 1 alpha 1)
- ENTPD7 (ectonucleoside triphosphate diphosphohydrolase 7)
- EPB41L4B (erythrocyte membrane protein band 4.1 like 4B)
- FADS3 (fatty acid desaturase 3)
- FANCM (FA complementation group M)
- FASTK (Fas activated serine/threonine kinase)
- FBXL20 (F-box and leucine rich repeat protein 20)
- FBXL8 (F-box and leucine rich repeat protein 8)
- FBXW7 (F-box and WD repeat domain containing 7)
- FBXW8 (F-box and WD repeat domain containing 8)
- FCSK (fucose kinase)
- FXR1 (FMR1 autosomal homolog 1)
- GIGYF1 (GRB10 interacting GYF protein 1)
- GK (glycerol kinase)
- GSTA1 (glutathione S-transferase alpha 1)
- HBA1 (hemoglobin subunit alpha 1)
- HBB (hemoglobin subunit beta)
- HOMEZ (homeobox and leucine zipper encoding)
- HSPBAP1 (HSPB1 associated protein 1)
- IFT70A (intraflagellar transport 70A)
- IGF1R (insulin like growth factor 1 receptor)
- IL6ST (interleukin 6 cytokine family signal transducer)
- JRKL (JRK like)
- KATNBL1 (katanin regulatory subunit B1 like 1)
- KCTD12 (potassium channel tetramerization domain containing 12)
- KDELR2 (KDEL endoplasmic reticulum protein retention receptor 2)
- KDM8 (lysine demethylase 8 (putative))
- KMT2B (lysine methyltransferase 2B)
- LENG9 (leukocyte receptor cluster member 9)
- LEPROTL1 (leptin receptor overlapping transcript like 1)
- LYSMD3 (LysM domain containing 3)
- MAP3K5 (mitogen-activated protein kinase kinase kinase 5)
- MCTP2 (multiple C2 and transmembrane domain containing 2)
- MED22 (mediator complex subunit 22)
- MXRA7 (matrix remodeling associated 7)
- NAA40 (N-alpha-acetyltransferase 40, NatD catalytic subunit)
- NAA80 (N-alpha-acetyltransferase 80, NatH catalytic subunit)
- NAGS (N-acetylglutamate synthase)
- NAT14 (N-acetyltransferase 14 (putative))
- NAT9 (N-acetyltransferase 9)
- NDRG2 (NDRG family member 2)
- NFIX (nuclear factor I X)
- NFKBIE (NFKB inhibitor epsilon)
- NFYB (nuclear transcription factor Y subunit beta)
- NOL3 (nucleolar protein 3)
- NR4A1 (nuclear receptor subfamily 4 group A member 1)
- OSGIN1 (oxidative stress induced growth inhibitor 1)
- PACRGL (parkin coregulated like)
- PACSIN1 (protein kinase C and casein kinase substrate in neurons 1)
- PDE9A (phosphodiesterase 9A)
- PDGFC (platelet derived growth factor C)
- PGBD1 (piggyBac transposable element derived 1)
- PIP (prolactin induced protein)
- PLAUR (plasminogen activator, urokinase receptor)
- PLSCR3 (phospholipid scramblase 3)
- PPM1L (protein phosphatase, Mg2+/Mn2+ dependent 1L)
- PRELID3B (PRELI domain containing 3B)
- PRKCH (protein kinase C eta)
- PTK6 (protein tyrosine kinase 6)
- PTRHD1 (peptidyl-tRNA hydrolase domain containing 1)
- PUM2 (pumilio RNA binding family member 2)
- RASAL1 (RAS protein activator like 1)
- RMDN2 (regulator of microtubule dynamics 2)
- RMI2 (RecQ mediated genome instability 2)
- RMND5B (required for meiotic nuclear division 5 homolog B)
- RNF181 (ring finger protein 181)
- RNF41 (ring finger protein 41)
- SARAF (store-operated calcium entry associated regulatory factor)
- SATB2 (SATB homeobox 2)
- SENP7 (SUMO specific peptidase 7)
- SGSM3 (small G protein signaling modulator 3)
- SHFL (shiftless antiviral inhibitor of ribosomal frameshifting)
- SIRT3 (sirtuin 3)
- SLC11A2 (solute carrier family 11 member 2)
- SLC1A1 (solute carrier family 1 member 1)
- SNAP91 (synaptosome associated protein 91)
- SNX21 (sorting nexin family member 21)
- SON (SON DNA and RNA binding protein)
- SPIDR (scaffold protein involved in DNA repair)
- SPR (sepiapterin reductase)
- SPRED1 (sprouty related EVH1 domain containing 1)
- SPSB3 (splA/ryanodine receptor domain and SOCS box containing 3)
- STARD3 (StAR related lipid transfer domain containing 3)
- STYX (serine/threonine/tyrosine interacting protein)
- SUPT3H (SPT3 homolog, SAGA and STAGA complex component)
- SYN2 (synapsin II)
- TAB3 (TGF-beta activated kinase 1 (MAP3K7) binding protein 3)
- TBC1D16 (TBC1 domain family member 16)
- THSD4 (thrombospondin type 1 domain containing 4)
- TLL2 (tolloid like 2)
- TMEM94 (transmembrane protein 94)
- TRERF1 (transcriptional regulating factor 1)
- TRMT2B (tRNA methyltransferase 2B)
- TSPAN33 (tetraspanin 33)
- TTLL4 (tubulin tyrosine ligase like 4)
- TUBAL3 (tubulin alpha like 3)
- UBL3 (ubiquitin like 3)
- USP19 (ubiquitin specific peptidase 19)
- VSIR (V-set immunoregulatory receptor)
- VWA5A (von Willebrand factor A domain containing 5A)
- WDR47 (WD repeat domain 47)
- XRCC2 (X-ray repair cross complementing 2)
- ZBTB20 (zinc finger and BTB domain containing 20)
- ZIC2 (Zic family zinc finger 2)
- ZNF175 (zinc finger protein 175)
- ZNF205 (zinc finger protein 205)
- ZNF22 (zinc finger protein 22)
- ZNF264 (zinc finger protein 264)
- ZNF276 (zinc finger protein 276)
- ZNF362 (zinc finger protein 362)
- ZNF692 (zinc finger protein 692)
- ZNF740 (zinc finger protein 740)
- ZSCAN32 (zinc finger and SCAN domain containing 32)

Gene list: Nitisinone
